Organism: Homo sapiens
Source: Harmonizome dataset NIBR DRUG-seq U2OS MoA Box Gene Expression Profiles
Set type: drug perturbation
Association: gene-drug perturbation associations by differential expression of gene following drug perturbation
Measurement: gene expression by RNA-seq

Increased expression (13):
LMNA SNU13 THOC6 RHOG TIMM8B MRPS21 TKTL1 HSPA2 RPS28 TAGLN CD151 SRMS KRT81

Decreased expression (7):
DHRS2, MARK4, EXOSC1, LSM10, HSPA8, HNRNPDL, EIF2B1

Set: CC-08-JZ09_0.1uM
Dose=0.1uM, Dykellic Acid, Apoptosis Inhibitors;IL-4 Production Inhibitors;IL-2 Production Inhibitors targeting IL2, IL4 (Novartis, 6397984)
Link: https://pubchem.ncbi.nlm.nih.gov/compound/6397984
